Organism: Homo sapiens
Source: Harmonizome dataset DeepCoverMOA Drug Mechanisms of Action
Set type: drug perturbation
Association: gene-small molecule associations by differential expression of gene following small molecule perturbation
Measurement: protein expression by mass spectrometry

High expression (98):
- HSP90AB4P (heat shock protein 90 alpha family class B member 4, pseudogene)
- AZGP1 (alpha-2-glycoprotein 1, zinc-binding)
- CLK1 (CDC like kinase 1)
- KRT8 (keratin 8)
- YY1AP1 (YY1 associated protein 1)
- SGSH (N-sulfoglucosamine sulfohydrolase)
- MEGF8 (multiple EGF like domains 8)
- DNAJC14 (DnaJ heat shock protein family (Hsp40) member C14)
- ZNF335 (zinc finger protein 335)
- IQCB1 (IQ motif containing B1)
- ZNF22 (zinc finger protein 22)
- USP31 (ubiquitin specific peptidase 31)
- GUK1 (guanylate kinase 1)
- CTDSPL (CTD small phosphatase like)
- LTBP1 (latent transforming growth factor beta binding protein 1)
- STYK1 (STY kinase 1)
- ADIPOR1 (adiponectin receptor 1)
- SEMA6B (semaphorin 6B)
- IMPACT (impact RWD domain protein)
- TMEM101 (transmembrane protein 101)
- SNAPC2 (small nuclear RNA activating complex polypeptide 2)
- PLXNA3 (plexin A3)
- LMF1 (lipase maturation factor 1)
- CLK4 (CDC like kinase 4)
- TAF4B (TATA-box binding protein associated factor 4b)
- MARCHF7 (membrane associated ring-CH-type finger 7)
- CDS1 (CDP-diacylglycerol synthase 1)
- DOCK10 (dedicator of cytokinesis 10)
- CDC25A (cell division cycle 25A)
- PAQR7 (progestin and adipoQ receptor family member 7)
- LRP11 (LDL receptor related protein 11)
- HACD1 (3-hydroxyacyl-CoA dehydratase 1)
- HACD2 (3-hydroxyacyl-CoA dehydratase 2)
- SLC3A2 (solute carrier family 3 member 2)
- CUL9 (cullin 9)
- KLF4 (KLF transcription factor 4)
- ZIC2 (Zic family zinc finger 2)
- GLRX (glutaredoxin)
- CCDC112 (coiled-coil domain containing 112)
- RAB17 (RAB17, member RAS oncogene family)
- POTEI (POTE ankyrin domain family member I)
- PRX (periaxin)
- NDUFA3 (NADH:ubiquinone oxidoreductase subunit A3)
- CERS4 (ceramide synthase 4)
- HDHD2 (haloacid dehalogenase like hydrolase domain containing 2)
- CMTM4 (CKLF like MARVEL transmembrane domain containing 4)
- CCAR2 (cell cycle and apoptosis regulator 2)
- ICOSLG (inducible T cell costimulator ligand)
- LAGE3 (L antigen family member 3)
- POLR2K (RNA polymerase II, I and III subunit K)
- FAAP100 (FA core complex associated protein 100)
- TSTD1 (thiosulfate sulfurtransferase like domain containing 1)
- MED8 (mediator complex subunit 8)
- NDUFB8 (NADH:ubiquinone oxidoreductase subunit B8)
- HSP90AB3P (heat shock protein 90 alpha family class B member 3, pseudogene)
- KCTD14 (potassium channel tetramerization domain containing 14)
- GRAMD2A (GRAM domain containing 2A)
- ZNF280B (zinc finger protein 280B)
- POLR2I (RNA polymerase II subunit I)
- RGS12 (regulator of G protein signaling 12)
- ARNT (aryl hydrocarbon receptor nuclear translocator)
- CPAP (centrosome assembly and centriole elongation protein)
- CCDC9B (coiled-coil domain containing 9B)
- TJP3 (tight junction protein 3)
- CEP295 (centrosomal protein 295)
- DKK1 (dickkopf Wnt signaling pathway inhibitor 1)
- DAP (death associated protein)
- KAT6B (lysine acetyltransferase 6B)
- ADI1 (acireductone dioxygenase 1)
- N4BP2L2 (NEDD4 binding protein 2 like 2)
- GDAP1 (ganglioside induced differentiation associated protein 1)
- MTFP1 (mitochondrial fission process 1)
- FKBP14 (FKBP prolyl isomerase 14)
- WIZ (WIZ zinc finger)
- ABCB8 (ATP binding cassette subfamily B member 8)
- ZCCHC10 (zinc finger CCHC-type containing 10)
- OGDHL (oxoglutarate dehydrogenase L)
- UBOX5 (U-box domain containing 5)
- SGCE (sarcoglycan epsilon)
- OSMR (oncostatin M receptor)
- NMNAT3 (nicotinamide nucleotide adenylyltransferase 3)
- SLC7A1 (solute carrier family 7 member 1)
- MTHFD2 (methylenetetrahydrofolate dehydrogenase (NADP+ dependent) 2, methenyltetrahydrofolate cyclohydrolase)
- STYX (serine/threonine/tyrosine interacting protein)
- FIRRM (FIGNL1 interacting regulator of recombination and mitosis)
- PCK2 (phosphoenolpyruvate carboxykinase 2, mitochondrial)
- PLEKHJ1 (pleckstrin homology domain containing J1)
- ZNF707 (zinc finger protein 707)
- EME1 (essential meiotic structure-specific endonuclease 1)
- CHSY1 (chondroitin sulfate synthase 1)
- COX5B (cytochrome c oxidase subunit 5B)
- BRD3 (bromodomain containing 3)
- AP1G2 (adaptor related protein complex 1 subunit gamma 2)
- GALNT18 (polypeptide N-acetylgalactosaminyltransferase 18)
- MYNN (myoneurin)
- SPIDR (scaffold protein involved in DNA repair)
- DEPDC1 (DEP domain containing 1)
- FGFR2 (fibroblast growth factor receptor 2)

Low expression (100):
- FADS3 (fatty acid desaturase 3)
- TAFAZZIN (tafazzin, phospholipid-lysophospholipid transacylase)
- UNC93B1 (unc-93B1 regulator of TLR signaling)
- PTOV1 (PTOV1 extended AT-hook containing adaptor protein)
- CLASP1 (cytoplasmic linker associated protein 1)
- RNF7 (ring finger protein 7)
- STK17A (serine/threonine kinase 17a)
- NAV2 (neuron navigator 2)
- ZNF729 (zinc finger protein 729)
- ZNF827 (zinc finger protein 827)
- ZNF511 (zinc finger protein 511)
- BTN2A1 (butyrophilin subfamily 2 member A1)
- PDE8A (phosphodiesterase 8A)
- FAM177A1 (family with sequence similarity 177 member A1)
- FURIN (furin, paired basic amino acid cleaving enzyme)
- METTL6 (methyltransferase 6, tRNA N3-cytidine)
- LRFN3 (leucine rich repeat and fibronectin type III domain containing 3)
- S100A5 (S100 calcium binding protein A5)
- SLC4A3 (solute carrier family 4 member 3)
- ZKSCAN3 (zinc finger with KRAB and SCAN domains 3)
- DDX60L (DExD/H-box 60 like)
- COX16 (cytochrome c oxidase assembly factor COX16)
- HMGCR (3-hydroxy-3-methylglutaryl-CoA reductase)
- KMT2B (lysine methyltransferase 2B)
- FANCM (FA complementation group M)
- ALG10B (ALG10 alpha-1,2-glucosyltransferase B)
- PKHD1 (PKHD1 ciliary IPT domain containing fibrocystin/polyductin)
- CA8 (carbonic anhydrase 8 (inactive))
- ZBED2 (zinc finger BED-type containing 2)
- FBXO31 (F-box protein 31)
- MACIR (macrophage immunometabolism regulator)
- TSPAN15 (tetraspanin 15)
- PRXL2A (peroxiredoxin like 2A)
- PLK2 (polo like kinase 2)
- PDE4DIP (phosphodiesterase 4D interacting protein)
- CDA (cytidine deaminase)
- PTPN21 (protein tyrosine phosphatase non-receptor type 21)
- TAF11 (TATA-box binding protein associated factor 11)
- ETS1 (ETS proto-oncogene 1, transcription factor)
- CYP4F22 (cytochrome P450 family 4 subfamily F member 22)
- FER1L5 (fer-1 like family member 5)
- ALDH1A3 (aldehyde dehydrogenase 1 family member A3)
- NF1 (neurofibromin 1)
- ZDHHC3 (zDHHC palmitoyltransferase 3)
- ALG12 (ALG12 alpha-1,6-mannosyltransferase)
- BORCS6 (BLOC-1 related complex subunit 6)
- FAAH2 (fatty acid amide hydrolase 2)
- ACD (ACD shelterin complex subunit and telomerase recruitment factor)
- PRKD3 (protein kinase D3)
- DNAH1 (dynein axonemal heavy chain 1)
- AASS (aminoadipate-semialdehyde synthase)
- ABCB1 (ATP binding cassette subfamily B member 1)
- PLCL2 (phospholipase C like 2)
- PPP1R11 (protein phosphatase 1 regulatory inhibitor subunit 11)
- SOX12 (SRY-box transcription factor 12)
- ZDHHC2 (zDHHC palmitoyltransferase 2)
- IRAK2 (interleukin 1 receptor associated kinase 2)
- RELT (RELT TNF receptor)
- GAS2L3 (growth arrest specific 2 like 3)
- ARG2 (arginase 2)
- PRKCE (protein kinase C epsilon)
- SQLE (squalene epoxidase)
- HMGCS1 (3-hydroxy-3-methylglutaryl-CoA synthase 1)
- FBXL15 (F-box and leucine rich repeat protein 15)
- NLRP1 (NLR family pyrin domain containing 1)
- DNAJC25 (DnaJ heat shock protein family (Hsp40) member C25)
- MYT1 (myelin transcription factor 1)
- AP1S2 (adaptor related protein complex 1 subunit sigma 2)
- ZNF618 (zinc finger protein 618)
- TMOD1 (tropomodulin 1)
- SEZ6L2 (seizure related 6 homolog like 2)
- MYL9 (myosin light chain 9)
- DMD (dystrophin)
- TNIP2 (TNFAIP3 interacting protein 2)
- ZNF440 (zinc finger protein 440)
- HAS3 (hyaluronan synthase 3)
- FBXO44 (F-box protein 44)
- GAB1 (GRB2 associated binding protein 1)
- SORBS1 (sorbin and SH3 domain containing 1)
- HSP90AA4P (heat shock protein 90 alpha family class A member 4, pseudogene)
- TNFRSF21 (TNF receptor superfamily member 21)
- SYTL3 (synaptotagmin like 3)
- ALDH1A2 (aldehyde dehydrogenase 1 family member A2)
- RPL37 (ribosomal protein L37)
- RAB36 (RAB36, member RAS oncogene family)
- TRIML2 (tripartite motif family like 2)
- PIP4P2 (phosphatidylinositol-4,5-bisphosphate 4-phosphatase 2)
- MAPRE3 (microtubule associated protein RP/EB family member 3)
- S100PBP (S100P binding protein)
- INPP5J (inositol polyphosphate-5-phosphatase J)
- DTX3L (deltex E3 ubiquitin ligase 3L)
- GDF15 (growth differentiation factor 15)
- TRIM8 (tripartite motif containing 8)
- FDFT1 (farnesyl-diphosphate farnesyltransferase 1)
- CLDND1 (claudin domain containing 1)
- BACH2 (BACH transcriptional regulator 2)
- HM13 (histocompatibility minor 13)
- CCDC158 (coiled-coil domain containing 158)
- AGAP1 (ArfGAP with GTPase domain, ankyrin repeat and PH domain 1)
- ARFGEF3 (ARFGEF family member 3)

Gene list: LOMEGUATRIB
Link: https://pubchem.ncbi.nlm.nih.gov/compound/3025944
